# nomifensine-2224

Organism: Homo sapiens
Source: Harmonizome dataset CMAP Signatures of Differentially Expressed Genes for Small Molecules
Set type: small molecule perturbation
Association: gene-small molecule associations by differential expression of gene following small molecule perturbation
Measurement: gene expression by microarray

Increased expression (99):
- SOAT2 (sterol O-acyltransferase 2)
- PLXNB3 (plexin B3)
- PPP4R3A (protein phosphatase 4 regulatory subunit 3A)
- DLC1 (DLC1 Rho GTPase activating protein)
- CDHR2 (cadherin related family member 2)
- FHL1 (four and a half LIM domains 1)
- P2RY1 (purinergic receptor P2Y1)
- VCAN (versican)
- MYL10 (myosin light chain 10)
- CD7 (CD7 molecule)
- PPARD (peroxisome proliferator activated receptor delta)
- CCNK (cyclin K)
- BRF1 (BRF1 general transcription factor IIIB subunit)
- HSF2BP (heat shock transcription factor 2 binding protein)
- N4BP2L1 (NEDD4 binding protein 2 like 1)
- PCDH1 (protocadherin 1)
- CNN1 (calponin 1)
- KLF13 (KLF transcription factor 13)
- F9 (coagulation factor IX)
- LCMT2 (leucine carboxyl methyltransferase 2)
- CALCR (calcitonin receptor)
- BMP8A (bone morphogenetic protein 8a)
- NCR1 (natural cytotoxicity triggering receptor 1)
- SPEG (striated muscle enriched protein kinase)
- MIP (major intrinsic protein of lens fiber)
- PRB4 (proline rich protein BstNI subfamily 4)
- STARD8 (StAR related lipid transfer domain containing 8)
- ASAP3 (ArfGAP with SH3 domain, ankyrin repeat and PH domain 3)
- IL6ST (interleukin 6 cytokine family signal transducer)
- ZSCAN18 (zinc finger and SCAN domain containing 18)
- CACNB1 (calcium voltage-gated channel auxiliary subunit beta 1)
- H1-4 (H1.4 linker histone, cluster member)
- AIRE (autoimmune regulator)
- THAP9 (THAP domain containing 9)
- INHBE (inhibin subunit beta E)
- PHC3 (polyhomeotic homolog 3)
- MAFF (MAF bZIP transcription factor F)
- CD70 (CD70 molecule)
- WAPL (WAPL cohesin release factor)
- MYL4 (myosin light chain 4)
- COQ8B (coenzyme Q8B)
- BTRC (beta-transducin repeat containing E3 ubiquitin protein ligase)
- MEGF9 (multiple EGF like domains 9)
- SPRED2 (sprouty related EVH1 domain containing 2)
- CASP1 (caspase 1)
- RNF126P1 (ring finger protein 126 pseudogene 1)
- MBNL2 (muscleblind like splicing regulator 2)
- BST2 (bone marrow stromal cell antigen 2)
- STAG3L4 (STAG3 cohesin complex component like 4 (pseudogene))
- PCK1 (phosphoenolpyruvate carboxykinase 1)
- RNPEPL1 (arginyl aminopeptidase like 1)
- ARID4B (AT-rich interaction domain 4B)
- SNCG (synuclein gamma)
- KRT75 (keratin 75)
- ST6GAL1 (ST6 beta-galactoside alpha-2,6-sialyltransferase 1)
- SPDEF (SAM pointed domain containing ETS transcription factor)
- CEACAM4 (CEA cell adhesion molecule 4)
- H2AC18 (H2A clustered histone 18)
- KIF25-AS1 (KIF25 antisense RNA 1)
- NUPR1 (nuclear protein 1, transcriptional regulator)
- STK24 (serine/threonine kinase 24)
- HLA-DPA1 (major histocompatibility complex, class II, DP alpha 1)
- CFAP68 (cilia and flagella associated protein 68)
- CATSPERB (catsper channel auxiliary subunit beta)
- WNK1 (WNK lysine deficient protein kinase 1)
- CASP4 (caspase 4)
- IFIT1 (interferon induced protein with tetratricopeptide repeats 1)
- MAN2A2 (mannosidase alpha class 2A member 2)
- CAPZB (capping actin protein of muscle Z-line subunit beta)
- ICAM1 (intercellular adhesion molecule 1)
- NF2 (NF2, moesin-ezrin-radixin like (MERLIN) tumor suppressor)
- CDC42 (cell division cycle 42)
- HSF4 (heat shock transcription factor 4)
- ZNF235 (zinc finger protein 235)
- MINK1 (misshapen like kinase 1)
- ANGPTL4 (angiopoietin like 4)
- EPX (eosinophil peroxidase)
- SKIL (SKI like proto-oncogene)
- GK3 (glycerol kinase 3)
- FBXO4 (F-box protein 4)
- LRRFIP1 (LRR binding FLII interacting protein 1)
- WHRN (whirlin)
- TNPO2 (transportin 2)
- ARTN (artemin)
- GSTP1 (glutathione S-transferase pi 1)
- QKI (QKI, KH domain containing RNA binding)
- AKT2 (AKT serine/threonine kinase 2)
- NFAT5 (nuclear factor of activated T cells 5)
- IZUMO4 (IZUMO family member 4)
- H1-3 (H1.3 linker histone, cluster member)
- PKP2 (plakophilin 2)
- CHRNB3 (cholinergic receptor nicotinic beta 3 subunit)
- HIPK3 (homeodomain interacting protein kinase 3)
- RHBDL1 (rhomboid like 1)
- GNG3 (G protein subunit gamma 3)
- PPARA (peroxisome proliferator activated receptor alpha)
- NNMT (nicotinamide N-methyltransferase)
- CTNS (cystinosin, lysosomal cystine transporter)
- NFIB (nuclear factor I B)

Decreased expression (99):
- EVA1B (eva-1 homolog B)
- PEX26 (peroxisomal biogenesis factor 26)
- TEAD3 (TEA domain transcription factor 3)
- FBXO46 (F-box protein 46)
- ARC (activity regulated cytoskeleton associated protein)
- HSPA1L (heat shock protein family A (Hsp70) member 1 like)
- SNAPC2 (small nuclear RNA activating complex polypeptide 2)
- OTUD3 (OTU deubiquitinase 3)
- SYBU (syntabulin)
- NDE1 (nudE neurodevelopment protein 1)
- SOX3 (SRY-box transcription factor 3)
- MYO1E (myosin IE)
- PIGQ (phosphatidylinositol glycan anchor biosynthesis class Q)
- SERPINF1 (serpin family F member 1)
- ZNF37BP (zinc finger protein 37B, pseudogene)
- IRF2BP1 (interferon regulatory factor 2 binding protein 1)
- DSPP (dentin sialophosphoprotein)
- NXPE3 (neurexophilin and PC-esterase domain family member 3)
- PIK3C2B (phosphatidylinositol-4-phosphate 3-kinase catalytic subunit type 2 beta)
- MST1 (macrophage stimulating 1)
- CD82 (CD82 molecule)
- MUL1 (mitochondrial E3 ubiquitin protein ligase 1)
- CDKN2AIP (CDKN2A interacting protein)
- SCN1B (sodium voltage-gated channel beta subunit 1)
- SGCG (sarcoglycan gamma)
- ALS2CL (ALS2 C-terminal like)
- H4C1 (H4 clustered histone 1)
- ZNF134 (zinc finger protein 134)
- HROB (homologous recombination factor with OB-fold)
- PLA2G3 (phospholipase A2 group III)
- VEGFC (vascular endothelial growth factor C)
- SLC47A1 (solute carrier family 47 member 1)
- BFSP1 (beaded filament structural protein 1)
- ENTREP1 (endosomal transmembrane epsin interactor 1)
- XKR8 (XK related 8)
- PADI1 (peptidyl arginine deiminase 1)
- SYNC (syncoilin, intermediate filament protein)
- APOLD1 (apolipoprotein L domain containing 1)
- ARHGEF16 (Rho guanine nucleotide exchange factor 16)
- FBXL7 (F-box and leucine rich repeat protein 7)
- MTCL1 (microtubule crosslinking factor 1)
- CSF1R (colony stimulating factor 1 receptor)
- SLC16A10 (solute carrier family 16 member 10)
- GPRC5D (G protein-coupled receptor class C group 5 member D)
- ADAP2 (ArfGAP with dual PH domains 2)
- RNASEL (ribonuclease L)
- NUDT18 (nudix hydrolase 18)
- EFHD2 (EF-hand domain family member D2)
- CLCF1 (cardiotrophin like cytokine factor 1)
- PGM1 (phosphoglucomutase 1)
- PRR3 (proline rich 3)
- MACF1 (microtubule actin crosslinking factor 1)
- SERPINA5 (serpin family A member 5)
- PLA2G4C (phospholipase A2 group IVC)
- FBXO2 (F-box protein 2)
- USP5 (ubiquitin specific peptidase 5)
- CLCN6 (Cl-/H+ antiporter 6)
- ZSCAN2 (zinc finger and SCAN domain containing 2)
- DMTN (dematin actin binding protein)
- PCDHB8 (protocadherin beta 8)
- ZNF696 (zinc finger protein 696)
- TRPC5 (transient receptor potential cation channel subfamily C member 5)
- ATP8B1 (ATPase phospholipid transporting 8B1)
- KCNMB3 (potassium calcium-activated channel subfamily M regulatory beta subunit 3)
- DGKE (diacylglycerol kinase epsilon)
- IL12RB1 (interleukin 12 receptor subunit beta 1)
- ODAD2 (outer dynein arm docking complex subunit 2)
- STMN3 (stathmin 3)
- SLC2A8 (solute carrier family 2 member 8)
- ST3GAL5 (ST3 beta-galactoside alpha-2,3-sialyltransferase 5)
- DYSF (dysferlin)
- TRAPPC14 (trafficking protein particle complex subunit 14)
- ETNK2 (ethanolamine kinase 2)
- EPHA2 (EPH receptor A2)
- PAIP2B (poly(A) binding protein interacting protein 2B)
- RPAP1 (RNA polymerase II associated protein 1)
- SLC66A1 (solute carrier family 66 member 1)
- IRF1 (interferon regulatory factor 1)
- ARHGDIG (Rho GDP dissociation inhibitor gamma)
- SRD5A3 (steroid 5 alpha-reductase 3)
- CAMK1 (calcium/calmodulin dependent protein kinase I)
- RNF208 (ring finger protein 208)
- GYS1 (glycogen synthase 1)
- C1QTNF3 (C1q and TNF related 3)
- DAPP1 (dual adaptor of phosphotyrosine and 3-phosphoinositides 1)
- GNG4 (G protein subunit gamma 4)
- ARHGEF1 (Rho guanine nucleotide exchange factor 1)
- MSI1 (musashi RNA binding protein 1)
- IP6K1 (inositol hexakisphosphate kinase 1)
- SP1 (Sp1 transcription factor)
- HMOX1 (heme oxygenase 1)
- OTUB2 (OTU deubiquitinase, ubiquitin aldehyde binding 2)
- PIP5K1C (phosphatidylinositol-4-phosphate 5-kinase type 1 gamma)
- CPTP (ceramide-1-phosphate transfer protein)
- SLC35C1 (solute carrier family 35 member C1)
- RAB32 (RAB32, member RAS oncogene family)
- MGC12488
- HDAC5 (histone deacetylase 5)
- CD34 (CD34 molecule)
